Organism: Homo sapiens
Source: Harmonizome dataset CMAP Signatures of Differentially Expressed Genes for Small Molecules
Set type: small molecule perturbation
Association: gene-small molecule associations by differential expression of gene following small molecule perturbation
Measurement: gene expression by microarray

Increased expression (98):
AHI1, AKAP17A, AKT2, ALDH4A1, APBB2, BBS9, BCL11B, C14orf93, CAMK2B, CAMK2G, CAPG, CCDC134, CCNG2, CEP162, CNOT4, CTNND2, DDX11, DIMT1, DUSP2, DYRK3, ELK4, FADS3, FGFR1, GDPD5, GPR137,
H2BC4, HIPK3, IL4R, IRF5, IRF6, KDM5A, KIAA0485, KIF13B, KRT8, LAMC2, LIMK1, LPCAT3, LRRC23, MAP3K1, MBD1, MBOAT7, MEF2D, MLLT10, MVD, MXD4, MYL4, N4BP3, NAAA, NCAPH2, NCR2,
NKX3-1, NPFFR1, NR6A1, NUMA1, ORAI2, PACS1, PIM1, PLAGL1, PLIN2, PLPP3, POFUT1, POLL, POMT2, PPFIA3, PRY, PXDC1, RAB40B, RECQL5, RIN1, RNF39, RSU1, RTN2, RUFY3, SFI1, SH2B1,
SIK2, SLC1A7, SNAI2, SND1-IT1, SPACA9, SPAM1, SYMPK, SYNGR1, TADA2A, TAPBP, TRAIP, TRIM2, TTC33, USP34, VLDLR, VPS13D, WIPI1, WWTR1, YTHDC2, ZFAND6, ZMYM2, ZNF136, ZNF45

Decreased expression (98):
ABHD4, ACO1, ALG12, ALPK1, ANKZF1, AP3M2, APOO, ARHGDIB, ARHGEF1, ARID3A, ARL15, AXIN1, B3GNT2, BAHD1, C1orf159, CLSPN, COQ9, CRADD, DAPP1, DDIT3, DYNC2I1, ECH1, FAAP24, FBXL15, FKBP10,
FKBP5, FOSL1, FOXRED2, FRAT1, FSD1, FUZ, FZD4, GAREM1, GJA1, GNB1L, GPR87, HMBOX1, HOXC10, IRX4, KLHL21, KRABD4, LHFPL2, LOC100272216, LOC100287590, LRRC37A2, LYPD1, LZTFL1, MAGEH1, MAPKBP1, MCOLN1,
MEIS1, MICALL2, MUM1, MYO1E, NDUFAF7, NR1H3, NRGN, NRSN2, NVL, PCSK7, PECR, PER3, PEX26, PGPEP1, PIGL, PLCB3, PLCXD1, PMM1, PPP1R3C, RCOR3, RNASEH2B, RNF123, RNF126P1, SLC25A23, SLC2A8,
SLC37A1, SNORA21, SPATA7, STX17, TBC1D17, TFAP4, THRAP3, TIMM22, TM7SF3, TRABD, TRIM25, TSPAN1, TUBA3C, TXLNG, TXNL4B, VPS11, YEATS2, YIPF1, ZNF205, ZNF286A, ZNF428, ZNF787, ZW10

Gene list: doxepin-7415
